Organism: Homo sapiens
Source: Enrichr library LINCS L1000 Chem Pert
Set type: genes differentially expressed after treatment with a drug or compound
Resource: https://clue.io/

Up-regulated or higher (14):
- EP400 (E1A binding protein p400)
- GNB5 (G protein subunit beta 5)
- CHRDL1 (chordin like 1)
- CLPX (caseinolytic mitochondrial matrix peptidase chaperone subunit X)
- ARAP2 (ArfGAP with RhoGAP domain, ankyrin repeat and PH domain 2)
- DENR (density regulated re-initiation and release factor)
- LSM14A (LSM14A mRNA processing body assembly factor)
- PTPN6 (protein tyrosine phosphatase non-receptor type 6)
- NOTCH1 (notch receptor 1)
- ELK4 (ETS transcription factor ELK4)
- PWP1 (PWP1 homolog, endonuclein)
- ABI2 (abl interactor 2)
- FBXO11 (F-box protein 11)
- CHD3 (chromodomain helicase DNA binding protein 3)

Down-regulated or lower (16):
- ZZEF1 (zinc finger ZZ-type and EF-hand domain containing 1)
- ZSCAN12 (zinc finger and SCAN domain containing 12)
- AKT1 (AKT serine/threonine kinase 1)
- ZNF79 (zinc finger protein 79)
- ZNHIT3 (zinc finger HIT-type containing 3)
- ZNF787 (zinc finger protein 787)
- PKLR (pyruvate kinase L/R)
- ZYX (zyxin)
- CDKN2D (cyclin dependent kinase inhibitor 2D)
- ZNF783 (zinc finger protein 783)
- RETREG2 (reticulophagy regulator family member 2)
- ZNHIT2 (zinc finger HIT-type containing 2)
- ADCK2 (aarF domain containing kinase 2)
- ZNHIT6 (zinc finger HIT-type containing 6)
- CYSLTR2 (cysteinyl leukotriene receptor 2)
- HNRNPL (heterogeneous nuclear ribonucleoprotein L)

Gene list: CPC006 HCC515 24H-akt inhibitor x-24.0
